Organism: Mus musculus
Source: Enrichr library Gene Perturbations from GEO
Set type: genes differentially expressed after knockdown, knockout, mutation or overexpression of the named gene
Resource: http://www.ncbi.nlm.nih.gov/geo/

Up-regulated or higher (338):
1200016E24RIK, 2900054C01Rik, Grp, 9630041G16Rik, A930035E12RIK, Abhd12, Abhd3, Actb, Adcy2, Adcy9, Adgrb2, Adgrl1, Aldoa, Aldoc, Ano3, Ap1s1, Ap2m1, Apod, Aqp4, Arl8b, Arpp19, Asphd2, Atl1, Atp1b2, Atp2a2,
Atp2b1, Atp2b2, Atp6v0c, Atp6v0d1, Atp6v0e2, Atp6v1a, Atp6v1d, Atp6v1g2, Atraid, B230337E12Rik, B2m, B830032F12, Baiap2, Basp1, BC094435, Bhlhe40, Bmerb1, Bok, Brinp1, C1qa, C1qb, C1qc, C1ql2, C4b, Hpca,
Cacng3, Cadm2, Cadps, Calm1, Calm2, Calm3, Caly, Camk1d, Camk2b, Camk2n1, Camkk1, Camkk2, Camta2, Capza2, Cat, Cav1, Ccnd1, Cdc42se2, Cebpb, Cfl1, Chchd10, Chgb, Chn1, Clptm1l, Clstn1,
Clstn2, Clu, Cops9, Cox5a, Cpeb1, Cplx2, Cpne6, Cpne9, Csf1r, Cst3, Ctsb, Ctsd, Ctss, Ctxn1, Dagla, Dbp, Dcn, Dctn1, Dgkb, Dgkg, Diras2, Dkk3, Dmxl2, Dnm1, Doc2b,
Dusp6, Eef1a2, Egr3, Eif4a1, Enc1, Eno1b, Eno2, Epdr1, Epha4, Erc2, Fam107a, Fam98b, Fgf13, Fkbp1a, Fkbp8, Frrs1l, Fth1, Fxyd7, Gfap, Gjb6, Gm10268, Gm12481, Gm13430, GM19550, Gm4076,
Gm6788, Gng10, Gpc1, Gpm6a, Gpx1, Gpx4, Gria2, Grina, H2az1, H3f3b, Hexb, Hint1, Hsph1, Ifitm3, Igfbp6, Inf2, Iqschfp, Iqsec3, Itgb8, Itm2a, Kcnab2, Kcnip2, Kcnk1, Kcnt2, Kctd4,
Kctd6, Kifbp, Klf10, Klf13, Klf9, Klhl2, Klk8, Lamp5, Lct, Lmo4, LOC100503721, LOC630855, Lpl, Lratd1, Lsm11, Lztr1, Lzts3, Map1lc3b, Mapk1, Mast3, Meg3, Mgll, Mgp, Mlf2, Mmd,
Mndal, Morf4l1-ps1, Mt1, Mt2, Myl12b, Napa, Napb, Nbea, Ncdn, Nckap1, Ndrg3, Ndufa10, Nedd4, Neurod6, Npdc1, Nptn, Nptx1, Nptxr, Nrgn, Nrn1, Nrxn3, Nsf, Ntsr2, Ociad1, Oga,
Olfm1, Omg, Pagr1a, Paip2, Pcsk2, Pde2a, Pdp1, Pea15a, Pebp1, Penk, Pfkl, Pfn1, Pgm2l1, Phyhip, Pik3r1, Pisd-ps1, Pkia, Pak1, Pla2g7, Plcxd2, Plppr2, Pltp, Ppfia2, Ppia, Ppp1ca,
Ppp1r1a, Ppp3ca, Ppp3r1, Prdx6, Prickle2, Prkar1b, Prkcb, Prkcg, Prrc2b, Psd, Ptgds, Ptk2b, Ptprn, Rab15, Rab6a, Rasd2, Rasgrp1, Rasl10a, Rbfox1, Rbfox3, Rgs17, Rgs2, Rhob, Rida, Rilpl1,
Cck, Rnf112, Rnf167, Rnf187, Rpl10a, Rpl17-ps10, Rpl17-ps9, Rpl18a, Rpl28, Rplp0, Rps16-ps2, Rragd, Rtl8c, Rtn1, Scn1b, Selenop, Selenow, Sema3e, Sema7a, Septin5, Serpina3n, Serpinf1, Sgk1, Sgsm2, Sgtb,
Sh3bgrl3, Sh3gl2, Sh3glb2, Shisa6, Skil, Skp1, Slc24a2, Slc2a1, Slc30a3, Slc35f3, Slc39a10, Slc7a14, Smim13, Smim48, Snph, Snrpn, Spata13, Sqstm1, Add1, Srsf5, Ssr3, Stim2, Strn4, Stxbp1, Sumo2,
Susd4, Sv2b, Syn1, Syndig1, Synpr, Tafa1, Tagln3, Tanc1, Tesc, Thy1, Tma7, Tmem47, Tmsb10, Tmsb4x, Tprg1l, Tpt1, Trank1, Tspan3, Tspan7, Tspoap1, Tuba4a, Uba52, Uchl1, Unc5d, Usp22,
Vdac1, Vdac3, Vim, Vtn, Wbp2, Wdr7, Wfs1, Ypel4, Ypel5, Ywhab, Ywhae, Ywhah, Ywhaz

Down-regulated or lower (262):
Cplx1, Rpl19, Qdpr, C1ql3, Ldhb, Tubb2b, Ddx17, Rab3a, Osbpl1a, Rapgef5, Sparcl1, Pkm, Rps6-ps4, Tafa2, Rpl35a, Trim17, Nr4a2, Tuba1a, Sst, Rpl14, Eid1, Atp5f1a, Ca2, Ndufv1, Kif5a,
Gda, Ptma, Igfbp4, Rpl21, Hspd1, Bex1, Fbxl16, 9130022E09, Mfge8, Ppp1cc, Ero1a, Chchd2, Park7, Tvp23b, Gm10269, Mapk3, Vdac2, Igf2, Pgrmc1, Bhlhe22, Clic6, Hspa1b, Morf4l2, Rps26, Fez1,
Egr1, Rpl14-ps1, Prdm8, Ptprn2, Rps3a1, Slc4a10, Rpl27a, Hbb-b1, Dgkh, Atp5mj, Dner, Hspa5, Hsp90ab1, Rps7, Atp5mk, Pcp4, Syt4, Htr2c, Atp5f1b, Slco1c1, Hmgcs1, Rpl22l1, Ndufs2, Ndufs1, Selenok,
Adcy1, Arc, Nnat, Hspa8, Rpl38, Tubb2a-ps2, Fam171b, Zcchc12, Ecrg4, Ccn3, Atp5pd, LOC100044627, Btbd3, Rps24, Ndufb7, Gnal, Rpl31-ps12, Tpd52l1, Sptan1, Folr1, Arl6ip1, Rplp1, Rpn1, Pcp4l1, Vsnl1,
Rps27a, Chordc1, Marcksl1, C330006P03Rik, Tubb2a, Septin7, Stmn1, Cryab, Rasgrf2, Kctd12, Zwint, Akr1a1, Myl6, Amd1, Ndufa1, Rnf145, Dnajb1, Enpp2, Snap47, Gprasp2, Rps15, Erdr1x, Tubb4a, Ly6h, Pacsin2,
Rpl26, Nr4a1, Npy, Gad1, Prmt2, Ddn, Rpl23, Eif4a2, Gng4, Msantd4, Rpl13a, Ahcyl2, Cct6a, Rpl3, Glo1, Mal, BC031181, Pja2, Gm2897, Crym, Itpr1, Fam81a, Igfbp2, Prdx5, Pcbp1,
Cdh11, Rpl11, Ndufb3, Ctnnb1, Ndufa13, Pvalb, St6galnac5, Pcsk1n, Mfap1a, Maged1, Cracdl, Gabarapl1, Rps23, Uqcrh, Aamp, Pomp, Sostdc1, Dnaja1, Rpl8, Ntrk2, Rgs5, Clk1, Rasl11b, Manf, Serinc1,
Oaz1, Dsp, Gm8225, Evi5, Hpcal1, Nme2, Ttr, Scamp1, Nts, Pdia6, Cnp, Chd3, Shc3, Prkar1a, Tceal9, Atp1b1, Rpl5, Rps28, Gm7334, Rps29, Kcnj13, Hba-a2, Gm2710, Snca, Rps19,
Lxn, Miat, Slc17a6, Bckdhb, Dgat2, Kcnmb4, Gm6402, Gm10221, Tmem130, Hsp90b1, Rps11, Hpcal4, Bex3, Pcdh8, Rfx3, Dync1li2, Atp5mc3, Tuba1b, Calb1, Gabrb1, Gnai1, Fos, Ermn, Gucy1b1, Malat1,
Mrfap1, Slc6a15, Mt3, Rpsa, Gas5, Cox6c, Elavl4, Irs1, Nsmf, Aco2, Chst1, Rheb, Fam131a, Rps21, Pnck, Rpl23a, Arpc2, Gm5805, Cadps2, Rps5, Rpl37rt, Gm10335, Snhg8, Septin8, Resp18,
Bex2, Cyc1, Elmod1, Mapk10, Fabp7, Homer2, Tppp, Rpl4, Vgf, Dclk1, Nsg2, Gabra1

Set: Hivep2 KO mouse GSE41307 sample 3094
Study: GSE41307
